# Genes Up-Regulated In Expression In Striatum Of P62 KO; R6/2 HD Mice Vs P62 KO Mice GSE62210

Organism: Homo sapiens
Source: Enrichr library HDSigDB Human 2021
Set type: gene signatures collected for Huntington's disease research
Resource: https://www.hdinhd.org/

Genes (213):
CSPP1, CAMK2D, SLC35G2, PGAP1, SAT2, EMB, CFAP69, TAF2, IL13RA1, DNAJC13, RIF1, VBP1, SYCP3, SCN2A, MIR1291, PHF6, SRSF3, HTR2C, PTEN, TSPAN6, PHYH, ETF1, B2M, RAB2B, CKS2,
ARPC5, MYBL1, WSB1, IFNGR2, TAF1D, CD200, GNPNAT1, NEXMIF, ETFBKMT, EYA1, ZNF333, BRIX1, MTRR, GREB1L, CCNC, RNF213, PCDH19, MIR186, HSPA8, ZNF347, PCDHB4, SFMBT2, MIR384, VWA5A, ARHGAP42,
SOS1, SPCS3, PRIM1, EID1, LTN1, STK3, INSYN2B, RBM3, SSH2, RPL22L1, TAF4B, POLR2A, USP18, ANP32E, MGAT4C, CHD7, XAF1, TSEN15, ARID5B, GLRA3, POU3F2, TRA2B, ZNF880, DIMT1, MGST1,
FKBP14, PCDH20, TXNIP, EOLA1, FBXO28, EIF4A2, UQCC1, DZIP1, SOX11, ZNF665, SCN9A, STAT1, UBLCP1, SLF1, CDH19, HMGN5, ERLEC1, GSTO1, PRKAR2A, CIRBP, AHSA2P, MIR29C, MIR376A1, AP5M1, OASL2P,
SLC35A3, ARMCX5-GPRASP2, UNC13C, LY96, PAXBP1, ZNF429, GGACT, CHIC2, ROCK1, ZNF670, CYP2J2, TAGAP, NDST4, ADGRL2, RBM11, ABCA8, LYPLA1, IFIT1B, DIS3, RGS19, ZMAT1, LSM6, ZNF160, KLHDC2, ABCA1,
PARP12, LSAMP, MIR411, CHUK, ARL5A, ZNF136, GSTZ1, ATAD2B, DLD, SUPT20H, GTPBP8, CSMD3, IFIT3, BEX1, GLRX3, NSUN7, TCEAL1, INTS8, RRAGB, IRF9, PHC3, WASHC4, IGSF10, VIM, PSAT1,
GUF1, TET2, SLITRK6, GPRASP2, CEP192, RTP4, AHI1, BET1, ZFAS1, POLR1F, GPR149, ZNF322, CETN2, MAPDA, USP41P, ECE2, TCEAL9, ANXA5, ADAMTS6, BEX2, GNG3, GAS5, ACY3, LRRN3, ZNF780A,
GLRA2, ZNF483, GABRG1, MIR543, XRCC5, MIR491, PDE4D, TCERG1, PIGP, TMC3, RPL5, LGALS3BP, CNTN6, EOLA2, IFIT1, SUMO1, BCL6, SMOC1, IRGM, ZNF317, TRA2A, HSPA13, MIRLET7C, PSME2, SMC2,
NAP1L2, ZCCHC8, CYP4X1, PPP6C, MIR380, HDAC1, CAPRIN2, DCX, CDH18, THAP2, RNPEP, CUL4B, LRRC9

Study: GSE62210
